# Phenylephrine (hydrochloride)_SW48

Organism: Homo sapiens
Source: Harmonizome dataset Tahoe Therapeutics Tahoe 100M Perturbation Atlas
Set type: drug perturbation
Association: gene-drug perturbation associations by differential expression of gene following drug perturbation
Measurement: gene expression by RNA-seq

Phenylephrine (hydrochloride) perturbation in SW48 cell line (Tahoe Therapeutics)

Increased expression (100):
CD55 LMO7 PPP2R2A ESYT2 ITPRID2 GOLGA4 DSPP GPRC5A HSP90AB1 TXNRD1 EREG ARHGAP32 EZR NCEH1 FERMT1 PDE4B MTUS1 ANXA1 ECT2 HPGD HDAC2 PABPC1 PAN3 TES PLAUR
HIVEP2 RAB10 CKAP5 FNIP1 NCKAP1 SBF2 MARK3 EEF1A1 RALGPS2 KDM2A ANLN GSK3B ZCCHC7 RANBP9 USP24 HSPA4 KITLG LAMC2 NCOR1 RBPJ TNPO1 MED13L AHNAK PTBP2 INSIG2
SETD5 USP34 NBAS SIPA1L1 GRB10 RICTOR PUM1 STT3B ANKRD12 CD36 NPM1 KLC1 AREG KMT2C ZFC3H1 TOP1 SETD2 CD2AP MED13 OGA RSL1D1 ATL2 ESRP1 KHDRBS1 BNIP3L
MARCHF6 SERPINB1 MAP4K5 CANX NF1 TOP2B RPS6KA3 CNOT1 P4HA1 SNX9 OSBPL10 ERRFI1 SUN1 ARL6IP1 RPL4 FLOT1 CD47 TBC1D22A WDR43 BBX DUSP4 PPFIBP1 LRBA UBE2R2 KIF5B

Decreased expression (100):
- GAPDH (glyceraldehyde-3-phosphate dehydrogenase)
- TMSB10 (thymosin beta 10)
- HSPA5 (heat shock protein family A (Hsp70) member 5)
- IMMP2L (inner mitochondrial membrane peptidase subunit 2)
- RPS19 (ribosomal protein S19)
- RPL35A (ribosomal protein L35a)
- RPLP1 (ribosomal protein lateral stalk subunit P1)
- HSP90B1 (heat shock protein 90 beta family member 1)
- ACTG1 (actin gamma 1)
- HILPDA (hypoxia inducible lipid droplet associated)
- HMGA1 (high mobility group AT-hook 1)
- RAD51B (RAD51 paralog B)
- RPS6 (ribosomal protein S6)
- SLC2A1 (solute carrier family 2 member 1)
- RPL23 (ribosomal protein L23)
- FHIT (fragile histidine triad diadenosine triphosphatase)
- GDF15 (growth differentiation factor 15)
- EEF2 (eukaryotic translation elongation factor 2)
- GPHN (gephyrin)
- RPL26 (ribosomal protein L26)
- HSP90AA1 (heat shock protein 90 alpha family class A member 1)
- EGFR (epidermal growth factor receptor)
- FHL2 (four and a half LIM domains 2)
- S100A10 (S100 calcium binding protein A10)
- PTMA (prothymosin alpha)
- RPL19 (ribosomal protein L19)
- RPS29 (ribosomal protein S29)
- RPS25 (ribosomal protein S25)
- TXNIP (thioredoxin interacting protein)
- TPT1 (tumor protein, translationally-controlled 1)
- RPS8 (ribosomal protein S8)
- RPL17-C18orf32 (RPL17-C18orf32 readthrough)
- RPL9 (ribosomal protein L9)
- RPL28 (ribosomal protein L28)
- RPL34 (ribosomal protein L34)
- KLK10 (kallikrein related peptidase 10)
- RPL37A (ribosomal protein L37a)
- EGR1 (early growth response 1)
- NDRG1 (N-myc downstream regulated 1)
- EEF1B2 (eukaryotic translation elongation factor 1 beta 2)
- LAMB3 (laminin subunit beta 3)
- RPS15 (ribosomal protein S15)
- HERPUD1 (homocysteine inducible ER protein with ubiquitin like domain 1)
- RPLP2 (ribosomal protein lateral stalk subunit P2)
- RPS5 (ribosomal protein S5)
- FTL (ferritin light chain)
- FTH1 (ferritin heavy chain 1)
- RPL11 (ribosomal protein L11)
- HLA-B (major histocompatibility complex, class I, B)
- RPL31 (ribosomal protein L31)
- PDE4D (phosphodiesterase 4D)
- EHBP1 (EH domain binding protein 1)
- PHF14 (PHD finger protein 14)
- RPL12 (ribosomal protein L12)
- HLA-A (major histocompatibility complex, class I, A)
- RPL35 (ribosomal protein L35)
- SYNE2 (spectrin repeat containing nuclear envelope protein 2)
- PHLDA1 (pleckstrin homology like domain family A member 1)
- RPS2 (ribosomal protein S2)
- MT2A (metallothionein 2A)
- LOC112694756 (uncharaterized LOC112694756)
- S100A6 (S100 calcium binding protein A6)
- RPS21 (ribosomal protein S21)
- RPL8 (ribosomal protein L8)
- MCL1 (MCL1 apoptosis regulator, BCL2 family member)
- RPL36 (ribosomal protein L36)
- S100A9 (S100 calcium binding protein A9)
- RPS20 (ribosomal protein S20)
- LDHA (lactate dehydrogenase A)
- RPS17 (ribosomal protein S17)
- RPS23 (ribosomal protein S23)
- VCL (vinculin)
- RPL37 (ribosomal protein L37)
- LMNA (lamin A/C)
- NR4A2 (nuclear receptor subfamily 4 group A member 2)
- RPL18 (ribosomal protein L18)
- RPS4X (ribosomal protein S4 X-linked)
- PNN (pinin, desmosome associated protein)
- RPL36A (ribosomal protein L36a)
- VEZT (vezatin, adherens junctions transmembrane protein)
- RNASEH2A (ribonuclease H2 subunit A)
- PPP3CA (protein phosphatase 3 catalytic subunit alpha)
- DDIT4 (DNA damage inducible transcript 4)
- RPS13 (ribosomal protein S13)
- RPL7A (ribosomal protein L7a)
- VIM (vimentin)
- VEGFA (vascular endothelial growth factor A)
- LOC102724023 (glutamine amidotransferase class 1 domain containing 3B)
- RPL30 (ribosomal protein L30)
- RPL38 (ribosomal protein L38)
- RASAL2 (RAS protein activator like 2)
- FOSL1 (FOS like 1, AP-1 transcription factor subunit)
- RPL27A (ribosomal protein L27a)
- RPS14 (ribosomal protein S14)
- NFE2L2 (NFE2 like bZIP transcription factor 2)
- RPLP0 (ribosomal protein lateral stalk subunit P0)
- ZSWIM6 (zinc finger SWIM-type containing 6)
- POLR2A (RNA polymerase II subunit A)
- DDIT3 (DNA damage inducible transcript 3)
- GNAS (GNAS complex locus)
